Experiment: IKZF4 KO MOUSE GSE40273 CREEDSID GENE 1061 UP
Species: Mus musculus (genes given as human orthologs)
Database: ChEA3 benchmark signatures
Content: genes that go up after a single transcription factor is knocked out, knocked down or overexpressed (GEO study)

Genes (195):
SLC50A1, UBE2N, RPL23, RPL27A, CCT4, CALM1, IZUMO1R, CSNK1G2, TCF7, COTL1, KLF2, PTBP1, EIF5A, SNORD57, RNASEK, H2BC13, THY1, RPS10, SH3BGRL3, HNRNPF, SLC35E1, MAX, GIMAP6, PTPRCAP, RPL29,
EPHX1, LFNG, RPL19, CORO1A, MXD1, PSENEN, RPL38, ACTR1A, SPINT2, SELL, CORO1B, UBL5, RPL3, RABAC1, MTMR12, RPL36, UBA52, FAU, CD5, SLC15A2, CD37, CALM3, ATP5F1A, MT-CO2, TBCA,
PRELID1, RAC2, H3C2, SRGN, SNRPE, BTF3, RN7SK, RPS18, FIS1, TRMT112, H2AC7, GM2A, SNORD32A, XTBD1, IL21R, CD52, H3C6, CCT2, RHOG, ATP5MC2, DTX1, PPP1CA, MYL12B, H4C2, CD9,
VPS28, C12orf57, ARL2BP, UBAC2, METTL23, EMP3, IFNGR1, DUSP1, TNFRSF4, TNFRSF18, LSP1, PUF60, RPL37, NECAP2, SMPDL3A, CDK4, ZFP36L1, P2RY10, DAZAP2, RPS26, WSB1, ATP5F1D, CD164, TMSB4X, ALDOA,
UBC, RPL11, ABCG1, CNBP, RMRP, RPL9, H3-3B, SS18, SERINC1, S100A11, RPL21, RAP1B, UBE2I, H4C4, PIGQ, SCAMP3, CFL1, HSP90AB1, SNORD14E, HMGA1, H2AC21, H1-5, DNAJB1, IL2RB, RPL27,
GAPDH, RPL35, RPL8, H4C6, H4C9, TLE5, H4C14, OTULINL, NPM1, RPS24, B2M, RPS11, YWHAZ, SQSTM1, NR1I3, CD2, LRRC32, JUND, RPS9, PSME1, SNORD35B, TGIF1, TAF10, IL2RG, NUTF2,
SLC3A2, PRKAB1, NTAN1, BANF1, MRPL52, SUMO2, SAT1, IGBP1, RPL24, ACTG1, SPCS2, H3C10, H4C1, RPL18, ELOB, RPL17, HERPUD1, MED10, H3C3, RPS3, NR4A1, TMEM59, TNFAIP3, RPL7A, NFKBIA,
TUBA1A, RNA28S5, ATP6V0C, PTMA, RPS4X, MIF, H3C11, RPL18A, HMGN2, IKZF1, CCR7, RPL28, SLC2A3, LAPTM5, CTSD, SNORD14D, PSAP, TAGAP, RPS15, S100A10
